Organism: Homo sapiens
Source: Harmonizome dataset CMAP Signatures of Differentially Expressed Genes for Small Molecules
Set type: small molecule perturbation
Association: gene-small molecule associations by differential expression of gene following small molecule perturbation
Measurement: gene expression by microarray

Increased expression (98):
- ABCA2 (ATP binding cassette subfamily A member 2)
- ABL2 (ABL proto-oncogene 2, non-receptor tyrosine kinase)
- ACVR1B (activin A receptor type 1B)
- ADAM28 (ADAM metallopeptidase domain 28)
- ADGRG1 (adhesion G protein-coupled receptor G1)
- AGRP (agouti related neuropeptide)
- ANKMY1 (ankyrin repeat and MYND domain containing 1)
- ARHGAP26 (Rho GTPase activating protein 26)
- ATF7 (activating transcription factor 7)
- ATP9A (ATPase phospholipid transporting 9A)
- BCL9 (BCL9 transcription coactivator)
- CD52 (CD52 molecule)
- CD58 (CD58 molecule)
- CD6 (CD6 molecule)
- CD84 (CD84 molecule)
- CELSR2 (cadherin EGF LAG seven-pass G-type receptor 2)
- CLMN (calmin)
- COL7A1 (collagen type VII alpha 1 chain)
- COPE (coat protein complex I subunit epsilon)
- COQ7 (coenzyme Q7, hydroxylase)
- CYP4F11 (cytochrome P450 family 4 subfamily F member 11)
- DGCR8 (DGCR8 microprocessor complex subunit)
- DNMBP (dynamin binding protein)
- DTNB (dystrobrevin beta)
- EMP1 (epithelial membrane protein 1)
- EPN3 (epsin 3)
- ERICH1 (glutamate rich 1)
- FLOT1 (flotillin 1)
- FLRT1 (fibronectin leucine rich transmembrane protein 1)
- GAL3ST4 (galactose-3-O-sulfotransferase 4)
- GMPR (guanosine monophosphate reductase)
- GPLD1 (glycosylphosphatidylinositol specific phospholipase D1)
- HCFC1 (host cell factor C1)
- HOXA10 (homeobox A10)
- HTR5A (5-hydroxytryptamine receptor 5A)
- IGHA1 (immunoglobulin heavy constant alpha 1)
- INSL4 (insulin like 4)
- KLHL20 (kelch like family member 20)
- KLK7 (kallikrein related peptidase 7)
- KMO (kynurenine 3-monooxygenase)
- KRTAP1-3 (keratin associated protein 1-3)
- LAMB2 (laminin subunit beta 2)
- LEF1 (lymphoid enhancer binding factor 1)
- LIMK1 (LIM domain kinase 1)
- LOC284244
- MACF1 (microtubule actin crosslinking factor 1)
- MAML3 (mastermind like transcriptional coactivator 3)
- MAP7 (microtubule associated protein 7)
- MID1 (midline 1)
- MMP14 (matrix metallopeptidase 14)
- MSRB2 (methionine sulfoxide reductase B2)
- MTA2 (metastasis associated 1 family member 2)
- NDRG2 (NDRG family member 2)
- NFKBIL1 (NFKB inhibitor like 1)
- NME8 (NME/NM23 family member 8)
- OR10J1 (olfactory receptor family 10 subfamily J member 1)
- PAPSS2 (3'-phosphoadenosine 5'-phosphosulfate synthase 2)
- PARD3 (par-3 family cell polarity regulator)
- PARP3 (poly(ADP-ribose) polymerase family member 3)
- PLCH1 (phospholipase C eta 1)
- PLEKHF1 (pleckstrin homology and FYVE domain containing 1)
- PPIC (peptidylprolyl isomerase C)
- PPP2R5B (protein phosphatase 2 regulatory subunit B'beta)
- PRB1 (proline rich protein BstNI subfamily 1)
- PRDM11 (PR/SET domain 11)
- PREX2 (phosphatidylinositol-3,4,5-trisphosphate dependent Rac exchange factor 2)
- PRKACA (protein kinase cAMP-activated catalytic subunit alpha)
- RAP1GAP2 (RAP1 GTPase activating protein 2)
- RASGRP2 (RAS guanyl releasing protein 2)
- REC8 (REC8 meiotic cohesin complex component)
- RIMS2 (regulating synaptic membrane exocytosis 2)
- RPL13P5 (ribosomal protein L13 pseudogene 5)
- RPS6KA6 (ribosomal protein S6 kinase A6)
- SERPINE2 (serpin family E member 2)
- SHOX2 (SHOX homeobox 2)
- SLC11A1 (solute carrier family 11 member 1)
- SLC17A2 (solute carrier family 17 member 2)
- SLC17A4 (solute carrier family 17 member 4)
- SNAPC2 (small nuclear RNA activating complex polypeptide 2)
- SPART (spartin)
- STARD13 (StAR related lipid transfer domain containing 13)
- TEDC2 (tubulin epsilon and delta complex 2)
- THSD7A (thrombospondin type 1 domain containing 7A)
- TJAP1 (tight junction associated protein 1)
- TJP1 (tight junction protein 1)
- TMOD1 (tropomodulin 1)
- TNFRSF10D (TNF receptor superfamily member 10d)
- TOP3B (DNA topoisomerase III beta)
- TRAF1 (TNF receptor associated factor 1)
- TUBB1 (tubulin beta 1 class VI)
- UBOX5 (U-box domain containing 5)
- USP34 (ubiquitin specific peptidase 34)
- WHRN (whirlin)
- ZBTB20 (zinc finger and BTB domain containing 20)
- ZFHX3 (zinc finger homeobox 3)
- ZMYND8 (zinc finger MYND-type containing 8)
- ZNF821 (zinc finger protein 821)
- ZXDB (zinc finger X-linked duplicated B)

Decreased expression (98):
TBXAS1 CFAP69 CDA TRAIP ME3 CLCN2 AKTIP ANKRD40 KCTD15 JAM3 CCDC9 PRO2964 PRDM12 SCD5 CDK20 KANSL1L FBXO31 MBTPS2 ZNF675 TXLNG PDLIM1 MAP3K8 REPS2 TTC23 GNG3
BMP15 SCN10A LIMS2 DOK3 H2AC14 PGGT1B CD9 DSPP TNRC6B SMPD2 USP5 ABCC2 HSPA2 PER3 MAGEF1 PLA2G1B KPTN POM121 TAS2R10 GPR68 TRMT9B SCAMP5 HOXC8 MTNAP1 SELENOW
RETN NUBPL CNKSR2 ZDHHC18 IGKV3-20 LY6D SYTL2 MAP3K1 STMN4 MVD MYOZ3 ANKRD2 PADI1 GSDME TRAPPC14 CDHR2 ABHD17B ELOA2 PODXL2 NKX3-2 GTF2A1 SIGLEC9 ZNF280A KHDRBS3 CPNE7
DOC2A LOC100287590 PIPOX RAB13 FGF23 MBNL3 IPPK SLC20A2 PLEKHG6 WDR4 CTC1 LINC02249 SLC9A3 AIRE APOBEC3B HEMK2 LINC00260 FBXO40 FAM163A DNAAF11 H3C11 SERPINI2 GRPR

Gene set: cefazolin-2564
